Organism: Homo sapiens
Source: Enrichr library LINCS L1000 Chem Pert
Set type: genes differentially expressed after treatment with a drug or compound
Resource: https://clue.io/

Up-regulated or higher (77):
- CCHCR1 (coiled-coil alpha-helical rod protein 1)
- TBC1D1 (TBC1 domain family member 1)
- RBKS (ribokinase)
- LIN7A (lin-7 cell polarity scaffold A)
- NEU2 (neuraminidase 2)
- JAG2 (jagged canonical Notch ligand 2)
- DOCK6 (dedicator of cytokinesis 6)
- LSM14A (LSM14A mRNA processing body assembly factor)
- TJAP1 (tight junction associated protein 1)
- KCNK5 (potassium two pore domain channel subfamily K member 5)
- BTF3P11 (basic transcription factor 3 pseudogene 11)
- CLU (clusterin)
- ATP6V0A1 (ATPase H+ transporting V0 subunit a1)
- LETM1 (leucine zipper and EF-hand containing transmembrane protein 1)
- ZNF329 (zinc finger protein 329)
- PIGH (phosphatidylinositol glycan anchor biosynthesis class H)
- KAZALD1 (Kazal type serine peptidase inhibitor domain 1)
- CPD (carboxypeptidase D)
- IGHMBP2 (immunoglobulin mu DNA binding protein 2)
- RELB (RELB proto-oncogene, NF-kB subunit)
- TNFAIP8 (TNF alpha induced protein 8)
- JMJD7 (jumonji domain containing 7)
- OPRPN (opiorphin prepropeptide)
- EBLN2 (endogenous Bornavirus like nucleoprotein 2)
- PNP (purine nucleoside phosphorylase)
- PRR14 (proline rich 14)
- RGS9 (regulator of G protein signaling 9)
- PARD3 (par-3 family cell polarity regulator)
- GRM1 (glutamate metabotropic receptor 1)
- COPS7B (COP9 signalosome subunit 7B)
- ITGB1BP1 (integrin subunit beta 1 binding protein 1)
- TALDO1 (transaldolase 1)
- SPDL1 (spindle apparatus coiled-coil protein 1)
- MAP4K1 (mitogen-activated protein kinase kinase kinase kinase 1)
- CTSL (cathepsin L)
- PPP1R14B (protein phosphatase 1 regulatory inhibitor subunit 14B)
- BMAL1 (basic helix-loop-helix ARNT like 1)
- APOOL (apolipoprotein O like)
- IGF1R (insulin like growth factor 1 receptor)
- PTMA (prothymosin alpha)
- GJD2 (gap junction protein delta 2)
- CCKAR (cholecystokinin A receptor)
- AKAP9 (A-kinase anchoring protein 9)
- INTS9 (integrator complex subunit 9)
- NR0B2 (nuclear receptor subfamily 0 group B member 2)
- ALDH9A1 (aldehyde dehydrogenase 9 family member A1)
- AASS (aminoadipate-semialdehyde synthase)
- TAOK1 (TAO kinase 1)
- ORC1 (origin recognition complex subunit 1)
- KCND2 (potassium voltage-gated channel subfamily D member 2)
- DECR2 (2,4-dienoyl-CoA reductase 2)
- FBXO9 (F-box protein 9)
- KLHL20 (kelch like family member 20)
- CCT8L2 (chaperonin containing TCP1 subunit 8 like 2)
- TANC2 (tetratricopeptide repeat, ankyrin repeat and coiled-coil containing 2)
- IPO9 (importin 9)
- CLOCK (clock circadian regulator)
- IFT122 (intraflagellar transport 122)
- CAPRIN1 (cell cycle associated protein 1)
- STK38 (serine/threonine kinase 38)
- ABR (ABR activator of RhoGEF and GTPase)
- NRTN (neurturin)
- ITPR1 (inositol 1,4,5-trisphosphate receptor type 1)
- MPP3 (MAGUK p55 scaffold protein 3)
- FERMT2 (FERM domain containing kindlin 2)
- CLEC1B (C-type lectin domain family 1 member B)
- NRSN2 (neurensin 2)
- DKFZP434A062 (uncharacterized LOC26102)
- CTNNAL1 (catenin alpha like 1)
- ZBTB24 (zinc finger and BTB domain containing 24)
- ALDOA (aldolase, fructose-bisphosphate A)
- ENSA (endosulfine alpha)
- BAG3 (BAG cochaperone 3)
- SYT11 (synaptotagmin 11)
- NR0B1 (nuclear receptor subfamily 0 group B member 1)
- NPHP4 (nephrocystin 4)
- CYLD (CYLD lysine 63 deubiquitinase)

Down-regulated or lower (30):
BABAM2 GINS1 FAM234B ART3 ETHE1 KIF14 NR5A2 CLDN7 ERBIN CLTB APEH ADCK2 FGA GREM2 GOLGB1 ARHGAP35 ESRP2 AQP1 ATXN7L1 BCL7A APOC4 CEMP1 DDX11 AKR1C1 CEP135
CNTFR SPX ABHD5 ARID1A CD33

Gene set: CPC006 SW620 6H-BRD-K12762134-11.1
